BRD-K04650671
Homo sapiens, Harmonizome dataset LINCS L1000 CMAP Chemical Perturbation Consensus Signatures

Set type: small molecule perturbation
Association: gene-small molecule associations by differential expression of gene following small molecule perturbation
Measurement: gene expression by L1000 assay

Increased expression (224):
HDGFL3, INTS13, ZBTB1, ARMC1, RPE, ZWILCH, PFDN1, HEATR3, ARGLU1, PDSS1, RAB23, PTCD3, XRCC4, TEFM, ZBTB35, MRPL42, SDHAF3, ME2, LARS1, SUCLG2, ATP5F1C, FASTKD1, SEPTIN8, MSH3, PCLAF,
DARS2, SLC4A4, SLC26A2, CHRNA5, DLD, NDUFAF4, CRBN, ABHD17B, TSPAN12, VPS13A, ECHDC1, ZBTB25, AASS, PUM2, CREB1, PCNP, ZCCHC4, AGPAT5, PURA, LCP2, PALS1, ZFR, SNX24, CAPN7, FNTB,
DNAAF2, KLHL4, PAWR, WASF3, SDHD, MLLT11, CHRNA6, DCTN4, KRT10, INHA, BTNL3, CHCHD3, HNRNPK, ZNF711, CD3G, ERCC4, EML4, APEX1, TUBGCP5, RXYLT1, MXRA8, DLAT, TUBGCP4, EXOG, TSFM,
THAP11, NUBPL, SPDL1, RAD54B, SMAD4, C9orf40, VIL1, ZNF271P, FZD6, E2F8, ZC3H15, ACYP1, RNF14, ZMYND11, TRA2A, MATR3, TAAR3P, WDR76, EXOC5, DDX46, TIGAR, ID2, FER, IDH3A, ARHGAP15,
ZNF22, PCDHGB5, TIPIN, ACP6, ACADM, KIF14, ZNF207, MLH3, GREM1, GNAQ, SRSF1, MELK, BTBD1, PPP1R12B, DHFR, CNOT7, KDELR3, MORF4L1, CDYL, TXNDC15, TAF9B, MRPL39, CRYBG3, PMS1, SNX7,
CNTLN, WWOX, NDUFAF7, HOXA10, CHP2, COMMD10, PAIP1, SMIM8, EFR3A, PRDX3, NDUFB6, TSPAN6, NDUFB3, METTL3, UQCRC2, TCEAL9, ARL5A, RNGTT, DNAJC24, BCAT1, SYNJ2, CD58, HSD3B2, BEST2, RAB11FIP3,
ERCC8, UNC5B, SNAPC3, SYNJ2BP, UBE3C, STX2, ZKSCAN3, MRPL33, BAG2, ERGIC2, MTRF1, MINDY2, WDR48, HES1, CHMP2B, MRPL36, FERRY3, INTS3, DCK, PPM1A, ATP5MC3, RB1, CZIB, AP5M1, SNHG14,
MACIR, ANXA5, MAPKAPK5, OAS1, NHERF4, UCHL5, SATB2, KIF23, MOSPD2, OGG1, SRP14, FAS, TASOR2, CYC1, ATAD2, NPM1, SGPP1, KIF5B, NSMCE4A, TNPO2, RIOX2, RPS17, GPHN, EIF3M, OSGEPL1,
MEX3C, PPP4R3A, RNF128, CLK4, SNRPF, LRRC1, RAD52, PRIM2, PIGC, STRN3, CASD1, CHMP5, ZC3H14, HOXA11, SNRPD1, POLE2, EEF1E1, CHD9, PTCD2, BRD7P3, UBE2D2, LINC01260, MINDY3, CCNG1

Decreased expression (168):
TIMP1, EEF1A2, EFHD1, SLC2A6, WDR13, DHX8, GPKOW, CKMT2, TFPT, FOSB, GOLGA3, SART1, FTH1, CCDC22, HSPB3, ADRB2, HMGCL, AZGP1, ATOSB, ARFGAP2, EDC4, HDAC6, TNFRSF1B, PLAAT1, GNL2,
YIPF3, TRAPPC6A, RRBP1, CDK16, CTSF, PELP1, PPP1R7, PTHLH, ACVR1, IFT122, CEP131, CELSR2, KAT5, TFIP11, WDR45, SF3B2, RBM15, ARAF, SARS1, PTPN6, TCEA2, PIK3CB, RELA, RBM10, MYL2,
GRK3, NUDC, KIF3C, CCS, FBXO42, PTPRU, KIF22, KIAA0319, GOLGB1, HIF1AN, AP2A2, TTC39A, CPSF4, MYOM1, TFE3, SIPA1, ITIH3, POLR3C, PSMD2, PSMD13, BCKDHA, FOXA1, BCL7B, TOM1, GPR17,
AMPD2, BSN, CRY2, FLII, TOR3A, GPR107, MB, DDX43, MMP1, GNAZ, ZNF408, SETX, POLR2A, NUCB2, CYB5R3, PHKG2, CRYM, PARL, MMP13, NIT1, RNF2, HDLBP, PRR14L, PLA2G15, RXRB,
SLC35A2, DDX6, MKRN1, AARSD1, PYGB, GBF1, ZPR1, CA5B, SREBF2, PLPPR1, CKM, DRAP1, FGGY, GDF15, BAG6, E4F1, LMAN2L, NRGN, RPA2, MNMIP1, IGFBP2, ASCC2, RETREG3, SMARCD2, TCF25,
NRXN2, IGLL1, CBS, CHD3, AEBP1, DNASE1L1, TMEM222, TBC1D9, SELENBP1, NFIX, AREG, SDC4, CTC1, SUSD4, MMP15, TSSK1B, HLX, SEC16A, GCN1, RNF25, HCFC1, ELF4, YARS1, FAM131A, HLA-A,
TSR2, NBAS, IL23A, NISCH, KRT15, PRPF6, TMPRSS4, UBA1, ZSCAN18, KLHL36, SCUBE2, PLXND1, PSEN2, WBP1L, DPF2, CPT1A, MFN2, IQCE
